Set: CRCGN017_MCF10A.WT.HP_24H:B03
Species: Homo sapiens
Database: Harmonizome dataset Carcinogenome Chemical Perturbation Carcinogenicity Signatures
Description: DMSO perturbation at 24 h in MCF10A.WT.HP (Carcinogenome)
Set type: small molecule perturbation
Association: gene-small molecule perturbation associations by differential expression of gene following small molecule perturbation
Measurement: gene expression by L1000 assay

Increased expression (16):
PTGS2, PPP1R13B, PKN1, RSF1, ACAA1, CLNS1A, FIS1, CCL2, ALG8, PEX11A, RCAN3, HBB, TFCP2, LILRA1, KLHL9, LILRA3

Decreased expression (15):
- CD58 (CD58 molecule)
- EIF5 (eukaryotic translation initiation factor 5)
- CCNB1 (cyclin B1)
- HEATR1 (HEAT repeat containing 1)
- HS2ST1 (heparan sulfate 2-O-sulfotransferase 1)
- MSMO1 (methylsterol monooxygenase 1)
- WASHC4 (WASH complex subunit 4)
- SCYL3 (SCY1 like pseudokinase 3)
- MT2A (metallothionein 2A)
- MOXD1 (monooxygenase DBH like 1)
- CD82 (CD82 molecule)
- CD81 (CD81 molecule)
- DSG2 (desmoglein 2)
- MT1X (metallothionein 1X)
- PFN1 (profilin 1)
